Gene set: AA-82-RM29_10uM
Species: Homo sapiens
Database: Harmonizome dataset NIBR DRUG-seq U2OS MoA Box Gene Expression Profiles
Description: Dose=10uM, Ascomycin, FKBP12 gene modulator;Calcineurin inhibitor targeting FKBP1A, PPP3CB, PPP3CC, PPP3R1, PPP3R2, PPP3CA (Novartis, 5282071)
Link: https://pubchem.ncbi.nlm.nih.gov/compound/5282071
Set type: drug perturbation
Association: gene-drug perturbation associations by differential expression of gene following drug perturbation
Measurement: gene expression by RNA-seq

Increased expression (4):
ID1, ID3, MYL6, MYL2
